# AZD-7648_J82

Organism: Homo sapiens
Source: Harmonizome dataset Tahoe Therapeutics Tahoe 100M Perturbation Atlas
Set type: drug perturbation
Association: gene-drug perturbation associations by differential expression of gene following drug perturbation
Measurement: gene expression by RNA-seq

AZD-7648 perturbation in J82 cell line (Tahoe Therapeutics)

Increased expression (100):
- PLOD2 (procollagen-lysine,2-oxoglutarate 5-dioxygenase 2)
- MT2A (metallothionein 2A)
- MYH9 (myosin heavy chain 9)
- CD44 (CD44 molecule (IN blood group))
- HNRNPA2B1 (heterogeneous nuclear ribonucleoprotein A2/B1)
- AHNAK (AHNAK nucleoprotein)
- DCBLD2 (discoidin, CUB and LCCL domain containing 2)
- ZNF841 (zinc finger protein 841)
- SERPINE1 (serpin family E member 1)
- PODXL (podocalyxin like)
- PHLDB2 (pleckstrin homology like domain family B member 2)
- HSPA8 (heat shock protein family A (Hsp70) member 8)
- EIF4G2 (eukaryotic translation initiation factor 4 gamma 2)
- NPM1 (nucleophosmin 1)
- UACA (uveal autoantigen with coiled-coil domains and ankyrin repeats)
- PPP3CA (protein phosphatase 3 catalytic subunit alpha)
- EXT1 (exostosin glycosyltransferase 1)
- PDLIM5 (PDZ and LIM domain 5)
- NEDD4L (NEDD4 like E3 ubiquitin protein ligase)
- BASP1 (brain abundant membrane attached signal protein 1)
- MKI67 (marker of proliferation Ki-67)
- FLNB (filamin B)
- ITGA2 (integrin subunit alpha 2)
- HIVEP2 (HIVEP zinc finger 2)
- SMAD3 (SMAD family member 3)
- MACF1 (microtubule actin crosslinking factor 1)
- PTK2 (protein tyrosine kinase 2)
- DST (dystonin)
- FAM107B (family with sequence similarity 107 member B)
- H1-4 (H1.4 linker histone, cluster member)
- LMO7 (LIM domain 7)
- FUS (FUS DNA/RNA binding protein)
- MSN (moesin)
- CORO1C (coronin 1C)
- SYNE2 (spectrin repeat containing nuclear envelope protein 2)
- PRKDC (protein kinase, DNA-activated, catalytic subunit)
- MAP4K4 (mitogen-activated protein kinase kinase kinase kinase 4)
- SPTBN1 (spectrin beta, non-erythrocytic 1)
- PPP1R15A (protein phosphatase 1 regulatory subunit 15A)
- TPM3 (tropomyosin 3)
- RPS3 (ribosomal protein S3)
- TAPBP (TAP binding protein)
- PCLO (piccolo presynaptic cytomatrix protein)
- PPP6R3 (protein phosphatase 6 regulatory subunit 3)
- ETS1 (ETS proto-oncogene 1, transcription factor)
- IMMP2L (inner mitochondrial membrane peptidase subunit 2)
- NAV2 (neuron navigator 2)
- SMYD3 (SET and MYND domain containing 3)
- STAT1 (signal transducer and activator of transcription 1)
- HMGB2 (high mobility group box 2)
- ITGA3 (integrin subunit alpha 3)
- CENPF (centromere protein F)
- BCAR3 (BCAR3 adaptor protein, NSP family member)
- TOP1 (DNA topoisomerase I)
- APLP2 (amyloid beta precursor like protein 2)
- SH3RF1 (SH3 domain containing ring finger 1)
- RPL14 (ribosomal protein L14)
- DOCK5 (dedicator of cytokinesis 5)
- BHLHE40 (basic helix-loop-helix family member e40)
- LAMC1 (laminin subunit gamma 1)
- HSP90AB1 (heat shock protein 90 alpha family class B member 1)
- NIBAN2 (niban apoptosis regulator 2)
- ELL2 (elongation factor for RNA polymerase II 2)
- MT1X (metallothionein 1X)
- PRRC2C (proline rich coiled-coil 2C)
- ASAP1 (ArfGAP with SH3 domain, ankyrin repeat and PH domain 1)
- SLC4A7 (solute carrier family 4 member 7)
- HSP90AA1 (heat shock protein 90 alpha family class A member 1)
- MICAL2 (microtubule associated monooxygenase, calponin and LIM domain containing 2)
- SMURF2 (SMAD specific E3 ubiquitin protein ligase 2)
- GOLGB1 (golgin B1)
- H1-2 (H1.2 linker histone, cluster member)
- CAVIN1 (caveolae associated protein 1)
- EIF4A2 (eukaryotic translation initiation factor 4A2)
- HNRNPA1 (heterogeneous nuclear ribonucleoprotein A1)
- PALM2AKAP2 (PALM2 and AKAP2 fusion)
- CLIC4 (CLIC family member 4)
- APP (amyloid beta precursor protein)
- EZR (ezrin)
- SEPTIN9 (septin 9)
- SIPA1L1 (signal induced proliferation associated 1 like 1)
- ERBIN (erbb2 interacting protein)
- JAK1 (Janus kinase 1)
- PICALM (phosphatidylinositol binding clathrin assembly protein)
- VMP1 (vacuole membrane protein 1)
- CKAP5 (cytoskeleton associated protein 5)
- HNRNPU (heterogeneous nuclear ribonucleoprotein U)
- CAPN2 (calpain 2)
- COL4A2 (collagen type IV alpha 2 chain)
- CALD1 (caldesmon 1)
- TMBIM6 (transmembrane BAX inhibitor motif containing 6)
- MPRIP (myosin phosphatase Rho interacting protein)
- SPIDR (scaffold protein involved in DNA repair)
- HEG1 (heart development protein with EGF like domains 1)
- ITPR2 (inositol 1,4,5-trisphosphate receptor type 2)
- ANKRD33B (ankyrin repeat domain 33B)
- SDC4 (syndecan 4)
- DYNC1H1 (dynein cytoplasmic 1 heavy chain 1)
- SMC1A (structural maintenance of chromosomes 1A)
- NFE2L1 (NFE2 like bZIP transcription factor 1)

Decreased expression (100):
FN1, FTL, NALF1, IGFBP3, GAPDH, ABI3BP, DLG1, HLA-B, NDRG1, HSP90B1, FTH1, UGCG, PHACTR1, HSPA5, F3, PLIN2, PKM, P4HB, VIM, CTSD, TRIO, PDIA3, POSTN, POTEF, MMP12,
PABPC1, SEMA5A, HLA-A, PLCB4, IGFBP5, TPM4, TMSB10, S100A6, BCAT1, DEK, DTNA, ADM, ADAMTS6, CCBE1, GLIS3, LMAN1, ENO1, MAP1B, KRT7, GNAS, SBF2, CCDC80, SULF1, LOX, FAM162A,
VDAC1, ERO1A, RPL35A, MAP1LC3B, PTMA, TRAM1, HMGA1, COL5A2, PFN1, UBE2V1, RAI14, TUBA1B, PPDPF, ABCA1, SLC25A36, IFITM3, RPLP2, TPT1, LOC112694756, WSB1, CALR, RBMS3, TUBB, ZCCHC7, ZEB2,
LCORL, MAP4, ENO2, RPLP1, GBE1, TMEM165, RBPJ, NFAT5, KDM2A, TOX, LIMCH1, IFI6, RAB7A, CADM1, DIPK2A, ZHX2, HMGB1, BTG1, RPS20, SOD2, L1CAM, ZFP36L1, NUP58, PDE10A, RPL7A
